LJP005 HEPG2 24H-CP466722-10
Homo sapiens, Enrichr library LINCS L1000 Chem Pert

Set type: genes differentially expressed after treatment with a drug or compound
Resource: https://clue.io/

Up-regulated or higher (102):
AARS1, ABAT, ABCC3, AHR, ANXA1, ANXA10, APOD, ARAP2, AREG, ARHGEF2, ASNS, ATF4, ATP1A1, ATP9A, CAMK2N1, CARS1, CBLB, CCN1, CD44, CDA, CEACAM1, DDIT3, DDIT4, DNAJC12, DUSP6,
EIF4EBP1, F2RL1, FABP4, FBP1, FHL2, FLNB, GADD45A, GARS1, GCNT3, GLRX, GLS, GOLGA8A, GPX2, GRB10, H2AC6, HSD17B2, IFRD1, INHBA, INPP1, JUN, KDM6B, KLF6, KLF9, KPNB1, KRT23,
LAMB1, LRP10, MAFF, MAP1B, MAP1LC3B, MAPK13, MARS1, MBNL2, MT1G, MT1H, MT1M, MTHFD2, MYO1D, PAWR, PCK2, PHGDH, PPARG, PROM1, PRSS2, PSAT1, RAP1GAP, RCAN1, RCN1, S100P, SARS1,
SAT1, SEC14L1, SLC38A2, SLC5A3, SLC7A1, SLC7A11, SON, SOX4, SQOR, SRC, SRPX, SRRM2, STX1A, SULT1A1, TARS1, TFPI, TGFBR2, TM4SF1, TNFRSF10B, TNFRSF21, TOX3, TXNIP, USP6NL, VAT1, VEGFA,
WARS1, YARS1

Down-regulated or lower (142):
ACAT2 ADI1 AHNAK2 ALDH3A2 ALDOC ANP32E ASF1B ASPM AURKA BARD1 BEX3 BIRC5 BRCA1 C14orf132 C1S CA12 CADM1 CCNA2 CD24 CDC20 CDC25A CDC6 CDCA4 CDK1 CDKN2C
CEBPA CENPA CENPF CENPU CEP55 CETN2 CHEK2 CITED2 CKB CLU CNN3 COL15A1 COL1A1 COL1A2 COL3A1 CRELD2 CSRP2 DBI DCN DHCR7 DLGAP5 DSCC1 DTL EBP ENPP2
FABP7 FEN1 FN3KRP FOXM1 FXYD3 GINS1 GINS2 GJA1 H2AX HADH HMGB2 HMGB3 HMGCR HMGCS1 HMGN2 HMOX1 HSPB1 HSPB8 ID1 ID3 IDH2 IDI1 IFITM3 IGFBP7 IGL
IMPA2 KIF11 KIF15 KIF20A KIF4A LIG1 LMNB1 LSM6 LTBP1 LTF LUM MAD2L1 MCAM MCM10 MCM2 MCM3 MCM4 MCM5 MCM6 MELK MKI67 MSMO1 MYBL2 NEK2 NSDHL
NUSAP1 ODC1 OIP5 P3H2 PBK PCLAF PCNA PDIA4 PLK1 PLK4 POLE2 POSTN PPP1R3C PRC1 PRDX2 PRIM1 PTTG1 RAD51 RAD51AP1 RFC3 RFC5 RNASEH2A RRM1 RRM2 S100A8
SKP2 SPARCL1 SPC25 SQLE SULF1 TK1 TM7SF2 TMEM97 TOP2A TRIP13 TRMT5 TYMS UBE2C UCP2 VRK1 WNT5A ZWINT
